# Cortex Coexpressed Gene Module 2 PMID17101986

Organism: Homo sapiens
Source: Enrichr library HDSigDB Human 2021
Set type: gene signatures collected for Huntington's disease research
Resource: https://www.hdinhd.org/

Genes (318):
ADAM23, ADCY2, ADCYAP1, AHNAK2, AHSA1, AJAP1, ANKRD46, AP1G2, AP3S1, APPBP2, AREL1, ARMCX2, ASNS, ASTN1, ASXL3, ATP2A2, ATP2B4, ATP5MJ, ATP6V1B2, ATP6V1C1, ATP6V1D, ATP6V1H, ATRNL1, B3GALT2, BABAM2,
BASP1, BAZ1B, BBLN, BCL11A, BCL2L2, BEAN1, BECN1, BMERB1, BPTF, BRD3, BRINP2, BTBD8, CABP1, CACNA1C, CACNB1, CADPS, CALB1, CALM1, CALM2, CALM3, CAMK1G, CAMK2G, CAP2, CCK, CCND2,
CDH12, CDH13, CDK14, CDK5, CEP350, CHAD, CHGA, CHL1, CHN1, CHRFAM7A, CHRM3, CHRNA7, CITED1, CLCN6, CLIP2, CNIH3, CNOT1, COPS7A, COPS8, CRH, CTNNA2, CTSB, CUX2, CXADR, CYRIA,
DCLK1, DDX11, DDX11L8, DDX12P, DGKZ, DNM1, DOC2A, DOCK3, DOK5, DUSP3, DYNLL1, DYNLT3, DZIP3, EBNA1BP2, ECE2, EIF5, ELAVL4, ENC1, ENSA, EPHA4, EPHA5, EPHB2, EPS15, ERC2, ETV5,
EXTL1, FAM131A, FAM169A, FAM32A, FBXL2, FGF13, FHL2, FOXG1, FRMPD4, FUT9, GAP43, GFRA2, GHITM, GLRB, GNAQ, GOSR1, GOT1, GRIA3, GULP1, HDAC2, HDAC5, HLF, HOPX, HPRT1, HSPA12A,
HSPA4, HSPB3, HTR2A, IDS, IKBKE, INA, IPCEF1, KALRN, KATNB1, KAZN, KBTBD11, KCNAB2, KCNB1, KCNG1, KCNN1, KCNS1, KHDRBS3, KIF2A, KLK7, LDB2, LDOC1, LMO4, LRRC8B, LY6H, MAP1A,
MAP1B, MAP3K5, MAPK10, MAPRE2, MAST4, MBOAT7, MCF2, MDH1, MEA1, MEF2C, MEG3, METTL3, MGST3, MNT, MRPL28, MTX2, MXI1, NAA11, NCALD, NDUFB6, NECAB3, NECTIN3, NEDD8, NEFL, NEFM,
NELL1, NELL2, NFE2L1, NKTR, NNT, NOP14, NORAD, NPTX2, NRCAM, NRG1, NRXN2, NTRK2, NUAK1, NUP58, OLFM1, OPTN, OSBPL1A, PCSK1, PDCD10, PDXDC1, PDXDC2P, PDZRN3, PEG10, PEX19, PFN2,
PHF8, PI4KA, PIK3R1, PINK1, PITRM1, PLCH1, PNMA2, PPEF1, PPP2R5C, PRKCB, PRPS2, PSMB7, PSMD1, PTH2R, PTPN3, PTPRF, PTPRK, PTPRT, QPCT, R3HDM1, RAB22A, RAB4B, RAB6A, RAB6B, RAB6C,
RAB6D, RALB, RAP1GDS1, RAP2A, RAPGEF2, RASA1, RASL10A, RBBP6, RCAN2, REEP1, RGS4, RGS6, RHEB, RHOBTB1, RIMS3, RIN1, RPH3A, RPS6KA5, RPS6KB2, RTL8A, RTL8B, RTL8C, RUNDC3A, SALL2, SAMM50,
SATB1, SATB2, SCAPER, SCCPDH, SEPTIN11, SEPTIN4, SERINC3, SERPINI1, SEZ6L, SFPQ, SHANK2, SHC2, SHROOM2, SLC17A7, SLC1A1, SLC30A3, SLC35D1, SLC9A6, SLITRK5, SMARCB1, SNCG, SNRNP200, SP2, SPHK2, SPOP,
SPRED2, SRP19, SRPK2, ST6GAL1, STAR, STAT4, STMN1, STX1A, SULT4A1, SUSD5, SYNGR3, SYNJ1, SYT1, SYT17, TAGLN3, TBR1, TCF25, TLK1, TMSB10, TMX4, TNK1, TOMM20, TOX, TPPP, TTC1,
TUSC2, TXNL4A, UBR5, UCHL1, UGP2, VAMP7, VAPB, VDAC1, VTI1B, WDR7, WNT10B, WSB2, YWHAB, YWHAH, ZBTB20, ZNF184, ZNF365, ZNF638

Study: PMID:17101986
